Organism: Homo sapiens
Source: Harmonizome dataset LINCS L1000 CMAP Signatures of Differentially Expressed Genes for Small Molecules
Set type: small molecule perturbation
Association: gene-small molecule associations by differential expression of gene following small molecule perturbation
Measurement: gene expression by L1000 assay

Increased expression (94):
1060P11.3, ABCA1, ADA, ADM, AFF1, AHNAK2, ARID4B, BTG1, CCNL1, CDK19, CLC, CLEC2B, CROCCP2, CSGALNACT1, DDIT3, DEPP1, DMTF1, DMXL2, DNMBP, DUSP5, EIF1, ENOPH1, EREG, FNBP4, FRYL,
GADD45B, GBP2, GCC2, GDF15, GOLGA8A, GOLGA8B, GPATCH8, GULP1, GUSBP3, H1-0, HBP1, HERC1, HMOX1, HNRNPD, HNRNPDL, HSD17B11, IGHMBP2, IKBKB, IRS2, ITPR3, KHDC4, KHDRBS1, KIAA0753, KLF6, LOC100272216,
LOC399491, LUM, MAPKAPK5, MMD, N4BP2L2, NACA, NBPF10, NEDD4L, NPC1, NPIPB3, OGT, PDE4B, PDE8A, PDGFRA, PILRB, PKD1P1, PLAAT3, PLAU, PMAIP1, PTPRM, PTPRO, QPCT, RALGDS, RIOK3, RPL17,
SAT1, SAV1, SNHG32, SOX4, SPG11, SPINK1, SPINK2, SRC, SRSF11, SRSF7, TAF1D, TFPI2, TIA1, UBAP2, UBR4, WASHC4, WSB1, XAF1, ZNF451

Decreased expression (66):
ADIRF, BZW2, PHLDA2, TPSAB1, COX11, ABAT, FHL1, CDC42, RNF128, DDIT4, DHCR24, PBK, PSPH, CANT1, ADCY9, DUSP7, RCAN1, B3GNT1, MRPL4, FABP5, KRT6B, SMARCD2, CD59, KLF4, TWF1,
TSPAN13, ASS1, C6orf62, SLPI, ARHGEF40, KPNA2, HOMER2, CSRP2, FABP4, RBP1, NT5DC2, CBR1, SDC2, PI3, UCHL1, HSPB8, BEX3, SELENBP1, NR2F6, TPSB2, BCL6, BAG3, TNS1, SERPINB3, DLC1,
RPS6KA1, CLU, CYCS, ID1, APOLD1, CTSZ, LGALS3BP, MAP2K3, PITX1, MAT2A, HMGCS1, ENO1, LMNA, ALDH3A2, ATP1B1, ID3

Gene list: BRD-K68174511_-666_HA1E_6.0_h_10.0_um
